Gene list: IL1-MCF10A
Species: Homo sapiens
Database: Enrichr library LINCS L1000 Ligand Perturbations
Set type: genes differentially expressed after treatment with a ligand
Resource: https://clue.io/

Up-regulated or higher (146):
ACSL1, APOL3, APOL6, ATF3, ATP1B1, BCL2A1, BCL3, BIRC3, C1S, C3, CASP7, CBR3, CCL20, CCL4, CCL5, CCL8, CD83, CFB, CFLAR, CH25H, CHAC1, CHI3L1, CHI3L2, CHRDL1, CP,
CSF1, CSF2, CX3CL1, CXCL1, CXCL10, CXCL11, CXCL2, CXCL3, CXCL5, CXCL6, CXCL8, CYBA, CYLD, CYP1B1, DCN, EFEMP1, EHD1, EIF5A, EPHA3, ETS1, F3, FABP7, G0S2, GBP1, GCH1,
GNA15, GPX2, HBEGF, HCAR3, HSPA1A, ICAM1, IFIT2, IGFBP7, IKBKE, IL15, IL15RA, IL1B, IL1RN, IL32, IL6, IL6ST, IL7R, IQGAP1, IRF1, ISG20, JUN, LAMB3, LAMC2, LCN2, LIF,
LITAF, LRIG1, LTB, LTF, MAFF, MAP3K8, MARCKS, MMD, MT1E, MT1F, MT1G, MT1H, MT1HL1, NEDD9, NFKB1, NFKB2, NFKBIA, NFKBIE, NIBAN1, NINJ1, NKX3-1, OASL, OLR1, OPTN, PDE4B,
PDZK1IP1, PFKFB3, PLAAT4, PLAU, PLAUR, PMAIP1, PTPN1, PTX3, RARRES1, RELB, RIPK2, S100A12, S100A9, SAMD4A, SDC4, SELE, SERPINA3, SLC1A4, SLC2A6, SLC43A3, SMAD3, SOD2, SYNM, TACSTD2, TCIM,
TF, TICAM1, TM4SF1, TNC, TNF, TNFAIP2, TNFAIP3, TNFAIP6, TNFAIP8, TNFRSF10B, TNFRSF9, TNFSF10, TNIP1, TRAF1, UPP1, VCAM1, WARS1, WTAP, XAF1, ZBTB18, ZC3H12A

Down-regulated or lower (159):
ABHD10, ACSM3, ADH5, ARNT2, ATP11B, ATP2A3, ATP8A1, BCL11A, C1QA, CA11, CA2, CALR, CD200, CD40, CDC40, CDK14, CEBPA, CHGB, CLCA2, COL4A5, CORO1C, CPE, CPOX, CPT1A, CRYM,
CXCR4, CYFIP2, CYP4B1, EAF2, EEF1A2, EHD3, ELP1, ELP5, EMX2, EPHA4, EPOR, ERMP1, ETV1, EXPH5, FAM13A, FGF9, FHL2, FZD2, GAD1, GFOD1, GMCL1, GOLGA8A, HIPK1, HMGCS2, HNRNPA1,
HOXB2, HOXB6, HOXB7, HOXC6, ID1, ID3, IFT74, IGL, IL1R2, INPP5F, IRAG2, ISCU, IVNS1ABP, KAT6B, KIAA0753, LAGE3, LAMB1, LEF1, LHX2, MAGEA4, MAGEB2, MAN1A2, MANBA, MAP3K4, MAP3K5,
MAP7, MEF2C, MERTK, MFAP3L, MKNK2, MMP11, NCOA3, NIPSNAP1, NOTCH1, NPIPB3, NUAK1, NVL, ORC1, PACSIN3, PAK6, PAPSS2, PARP2, PASK, PBX1, PBXIP1, PCCB, PDGFC, PER1, PHIP, PIK3R1,
PLAGL1, PLCB1, PLEKHM1, PMS1, PNMA8A, POU2AF1, PPP1R3C, PRAME, PRKACB, QPCT, QPRT, RAB38, RANBP2, RGCC, RGS5, RHOBTB3, RNF144A, SAE1, SAXO6, SCGB1D2, SCGB2A1, SCGB2A2, SDC1, SERPINE2, SERPINI1,
SLC1A1, SLC38A2, SLC6A8, SOX13, SPINK4, SPOCK1, SUGCT, SUPV3L1, SYT1, SYT17, TBC1D31, TBX2, TCAF1, TCF4, TFF1, TIAM1, TMEM158, TNFRSF21, TPD52L1, TRD, TRIB3, TSC22D3, UGT2B17, VAT1, VAV3,
VCAN, WASF1, WEE1, ZBTB16, ZBTB20, ZNF232, ZNF331, ZNF573, ZNF638
